Organism: Homo sapiens
Source: Enrichr library LINCS L1000 Chem Pert
Set type: genes differentially expressed after treatment with a drug or compound
Resource: https://clue.io/

Up-regulated or higher (100):
NPRL3 ADAMTS8 WNT7A AAK1 AOX1 PKLR GINS2 NREP ALPG APBB2 PPP1R14B CCNL2 NOX4 LY75 MNAT1 VIPAS39 ISOC1 UBE3B CYP2J2 ADH5 PGRMC1 ST8SIA3 NRXN3 BAP1 CAPRIN2
ACSBG1 PKP3 ADAM10 ZNF586 MAP3K7 APOBEC3A WSB2 SOX11 AKAP13 CRTC3 EDA2R GJB3 NR2E1 RPL18 ATP6V0A1 SLC3A2 DNAH9 ARHGAP33 C5 RREB1 DNTTIP2 C11orf71 TCP10L3 SPINK2 BAD
PNMA2 MBNL1 SOS2 HNRNPA3 REEP4 SNTB2 ARHGAP35 CCDC59 NUCB1 ITGA4 QTGAL GUCY1B1 TAF4 CCKBR HUNK STX1A RPA1 BSPRY LRRC15 CRY2 EIF4B NRIP1 PCLAF HSP90B1 B9D2
OTOF RAB3GAP1 FOXC2 PRCP NPEPL1 HSPH1 ANKRD36BP2 ITGA5 DICER1 CORO1A AK2 HEY1 CTNNA1 ITGB5 CASP6 PHGDH PAGR1 ATP1B2 SEC61A2 EN1 CD40 ATP6V0A2 DUSP5 CDC42 PTK2B

Down-regulated or lower (64):
ACSF2 ACTL7A AHNAK ALDOA ALG12 ANGPT2 ARFRP1 ARHGAP28 ARID3B ASF1B BBIP1 BCLAF1 BIRC3 BMAL1 BRD4 CAPRIN1 CBFA2T2 CCNB1 CD47 CDK10 CDK6 CGREF1 CHD3 CHN2 CHRD
CHRNG COLGALT2 CREB1 CRYZ CTTN CYP4F11 DENR DSP ECEL1 EID1 ELK4 ENPP4 EPS8L2 FAM149B1 GATA3 GJD2 HDLBP HNRNPR HSD17B12 HTRA1 IGFALS IL13RA1 ING1 INTS3 ISL1
ITFG2 KDELR2 LDB3 LINC01565 MISP NCAPD2 NMT1 PHC1 PRAF2 PRDM10 PRDM16 SMNDC1 TCF21 TNFRSF21

Set: CPC006 RKO 6H-pifithrin- ?-10.0
